Gene set: AB-92-LS83_10uM
Species: Homo sapiens
Database: Harmonizome dataset NIBR DRUG-seq U2OS MoA Box Gene Expression Profiles
Description: Dose=10uM, Flurbiprofen targeting SC5D (Novartis, 3394)
Link: https://pubchem.ncbi.nlm.nih.gov/compound/3394
Set type: drug perturbation
Association: gene-drug perturbation associations by differential expression of gene following drug perturbation
Measurement: gene expression by RNA-seq

Increased expression (54):
RPS14, RPS5, GAPDH, RPLP2, RPL37A, UBC, FAU, RPL35A, MLF2, COX8A, SSR4, MYL12B, UQCR11, NDUFB10, COX6A1, RPS18, RPL18, PSMB6, ATOX1, GSTP1, PSME2, TIMP1, VPS28, NDUFA9, ROMO1,
BLVRB, NDUFA13, CALR, SEC61A1, OTOP2, RPL37, ELOB, POLR2E, HSPA8, LSM7, RPS7, LGALS1, NDUFA11, RPL15, CD63, SNRPB, COX6B1, SNRPD2, A1BG, RPS27, RPS15, APRT, SAXO6, NDUFA7, ATP5MF,
APEH, RPL38, PHPT1, RPL31

Decreased expression (22):
- MAGED1 (MAGE family member D1)
- MAP1LC3B (microtubule associated protein 1 light chain 3 beta)
- SYNJ2 (synaptojanin 2)
- HNRNPAB (heterogeneous nuclear ribonucleoprotein A/B)
- PGK1 (phosphoglycerate kinase 1)
- CALM1 (calmodulin 1)
- EIF3F (eukaryotic translation initiation factor 3 subunit F)
- NXF1 (nuclear RNA export factor 1)
- PLA2G15 (phospholipase A2 group XV)
- MTCH1 (mitochondrial carrier 1)
- ATP6V0C (ATPase H+ transporting V0 subunit c)
- TUBGCP4 (tubulin gamma complex component 4)
- TMBIM1 (transmembrane BAX inhibitor motif containing 1)
- CLPTM1L (CLPTM1 like)
- GNPAT (glyceronephosphate O-acyltransferase)
- DDB2 (damage specific DNA binding protein 2)
- NUP62 (nucleoporin 62)
- POTEF (POTE ankyrin domain family member F)
- ACTG1 (actin gamma 1)
- ARF6 (ARF GTPase 6)
- DAND5 (DAN domain BMP antagonist family member 5)
- CMTM3 (CKLF like MARVEL transmembrane domain containing 3)
